# BRD-A60245366_-666_HT29_6.0_h_10.0_um

Organism: Homo sapiens
Source: Harmonizome dataset LINCS L1000 CMAP Signatures of Differentially Expressed Genes for Small Molecules
Set type: small molecule perturbation
Association: gene-small molecule associations by differential expression of gene following small molecule perturbation
Measurement: gene expression by L1000 assay

Increased expression (49):
- 1060P11.3
- ASNS (asparagine synthetase (glutamine-hydrolyzing))
- AZU1 (azurocidin 1)
- CAP2 (cyclase associated actin cytoskeleton regulatory protein 2)
- CDH13 (cadherin 13)
- COL1A2 (collagen type I alpha 2 chain)
- COL3A1 (collagen type III alpha 1 chain)
- COXFA4L2 (cytochrome c oxidase hypoxia associated subunit FA4L2)
- CYBRD1 (cytochrome b reductase 1)
- DSTN (destrin, actin depolymerizing factor)
- EFHD1 (EF-hand domain family member D1)
- EIF1 (eukaryotic translation initiation factor 1)
- ENPP2 (ectonucleotide pyrophosphatase/phosphodiesterase 2)
- FGFR3 (fibroblast growth factor receptor 3)
- FN1 (fibronectin 1)
- FOS (Fos proto-oncogene, AP-1 transcription factor subunit)
- FYB1 (FYN binding protein 1)
- GAS6 (growth arrest specific 6)
- HLA-DQA1 (major histocompatibility complex, class II, DQ alpha 1)
- HLA-DQB1 (major histocompatibility complex, class II, DQ beta 1)
- IER3 (immediate early response 3)
- IFITM1 (interferon induced transmembrane protein 1)
- IGFBP2 (insulin like growth factor binding protein 2)
- IGFBP7 (insulin like growth factor binding protein 7)
- ISYNA1 (inositol-3-phosphate synthase 1)
- ITM2A (integral membrane protein 2A)
- L1CAM (L1 cell adhesion molecule)
- LDOC1 (LDOC1 regulator of NFKB signaling)
- MME (membrane metalloendopeptidase)
- NREP (neuronal regeneration related protein)
- NUPR1 (nuclear protein 1, transcriptional regulator)
- P3H2 (prolyl 3-hydroxylase 2)
- PGGHG (protein-glucosylgalactosylhydroxylysine glucosidase)
- PRTN3 (proteinase 3)
- SDC2 (syndecan 2)
- SH3BGR (SH3 domain binding glutamate rich protein)
- SOX11 (SRY-box transcription factor 11)
- SULF1 (sulfatase 1)
- THY1 (Thy-1 cell surface antigen)
- TMEM14B (transmembrane protein 14B)
- TMSB15A (thymosin beta 15A)
- TNNT1 (troponin T1, slow skeletal type)
- TPM1 (tropomyosin 1)
- TPM2 (tropomyosin 2)
- VAMP3 (vesicle associated membrane protein 3)
- VEGFA (vascular endothelial growth factor A)
- WSB1 (WD repeat and SOCS box containing 1)
- XIST (X inactive specific transcript)
- ZSCAN18 (zinc finger and SCAN domain containing 18)

Decreased expression (113):
ABCF3, ACBD3, ARPC5L, AURKA, BIRC2, BLCAP, BLM, BUB1, CCNA2, CCNF, CD79A, CDC20, CDC25A, CDC25B, CDC6, CDKN1B, CEBPA, CEBPB, CEBPZ, CHERP, CRK, DKK1, DNAJB1, DUSP14, DUSP6,
EGFR, EPS8, EXOSC4, FABP4, FHL2, FOSL1, FZD7, GABPB1, GCH1, GGNBP2, GNAS, GOSR1, GRWD1, GSPT2, HNMT, HSPA1A, HSPH1, IMP3, INPP1, INTS5, INTS6, ISG20L2, JMJD6, KANK1, KCNN4,
LTF, MAFF, MARCKS, MGLL, MKI67, MMP7, MSH6, MYC, NAV2, NEK2, NET1, NFIB, NOC3L, NRN1, NUP50, NUP62, PDLIM5, PHLDA1, PIM2, PLIN2, PLK1, POU2AF1, PPARG, PPFIBP2, PSMG2,
PWP1, RBM15, RIOX1, RPL27A, RPL36AL, RPS11, RRS1, SAFB2, SCAF8, SERPINB5, SLC6A14, SNRPE, SPRY2, SUV39H1, TAF5, TBP, TCEAL9, TESC, TFPI, TIMM9, TIMP4, TIPARP, TJP2, TLE1, TPX2,
TSC22D2, TXLNA, UBE2C, UMPS, UTP3, VAPA, WDR82, WEE1, WIPF2, XBP1, ZC3H4, ZFP36L2, ZNF22
